Organism: Homo sapiens
Source: CM4AI KOLF21J CRISPRi Gene Perturbation Atlas, Harmonizome

Up-regulated genes (261):
ABCB11, ABCF2, ABHD16B, ABLIM3, ACSS3, ACTL8, ACVRL1, ADCY6, ADRA1B, AGO3, AHCY, AKAP17A, AKAP9, AKR1B15, AKR1D1, AKR7A3, ALKBH6, ANKRD66, AP3B1, APOC2, APOD, ASB17, ASCL1, ASCL3, ASIC4,
ASPHD2, ASTL, AUP1, AWAT1, BARHL2, BOLA2B, C1orf146, C1orf232, C3orf22, C9orf57, CA5B, CACNA2D4, CAPN14, CARD14, CCDC51, CCNI2, CCR6, CD3E, CDH22, CEBPZ, CELF4, CFAP45, CFAP65, CHRNB4, CHST7,
CIMAP1B, CISH, CLDN1, CLNK, CMKLR2, CNGB1, CNTNAP3C, COXFA4L2, CST11, CT55, CXCR2, CYP24A1, CYP26A1, CYP2A13, CYP2D6, DCAF6, DHPS, DIRAS3, DMBX1, DNAH8, DUOXA2, EEF1A1, ENPP6, EPO, EREG,
ERICH3, ETV3L, EXTL1, FABP1, FADS6, FAM177B, FAM193A, FAM209A, FAM90A11, FAM90A20, FCHO2, FGR, FOXD1, FRK, FTCD, FTL, FXYD4, GADD45GIP1, GALNT15, GBP4, GCM1, GCSH, GNAL, GOLGA6B, GOLGA6D,
GOLGA8H, GOLGA8N, GPI, GPR142, GSTCD, GSTT2B, HAMP, HAVCR1, HNF1A, HNF4A, HOOK3, HTR1E, HVCN1, IFITM10, IL23R, IL4I1, IP6K3, IRAG2, IRGQ, IRX4, ITIH4, KCNA1, KCNN4, KIF19, KLK2,
KRTCAP3, LMF1, LMO7, LRRC31, LRRC32, MAGED4, MAGI2, MAGIX, MAN2C1, MANEA, MCFD2, MCHR2, MCOLN1, MCOLN2, MCPH1, MECOM, MGAT4D, MIA, MID2, MIOX, MMP13, MMP3, MPHOSPH10, MPO, MRS2,
MTHFD2, MUC2, NAALADL2, NBEAL1, NGB, NKX2-5, NOBOX, NOTO, NPAP1, NPPC, NSMCE1, OLFML2A, OR1C1, OR5A2, OR9Q1, OTC, OTOP2, P4HA1, PCSK9, PLAAT2, PLCH2, POR, PPEF2, PRG2, PROC,
PRPSAP2, PRR18, PRRT1B, PSAT1, PTGER1, PTGER2, PTPN22, PXDNL, QTRT1, RFX6, RNF17, RNF222, RPL10A, RPL12, RPL39, RPL41, RPL8, RPLP1, RPS2, RPS28, RPS3A, RSPO1, RSPO3, SCNN1D, SDR16C5,
SIAH3, SKOR2, SLC23A3, SLC24A5, SLC25A51, SLC28A1, SLC31A2, SLC37A2, SLC52A3, SLC67A1, SLCO2B1, SLURP2, SMIM19, SMIM31, SMIM45, SMYD1, SPDEF, SPDYE6, SPRN, SSTR5, STAC3, STARD6, STC2, STK31, STX11,
SUN5, SYCP3, TAF7L, TCP11, TDRD9, TEX12, TEX26, TEX29, TEX53, TGM6, TGM7, TINAG, TLN2, TM4SF1, TMED8, TMEM106B, TMEM184A, TMEM229A, TMEM25, TMEM72, TMPRSS11D, TMPRSS15, TNS4, TPPP, TRIM2,
TRMT13, TSPAN8, UPK3B, URAD, VPS18, WNT16, WNT5B, ZC3H14, ZFHX3, ZFR, ZNF518A

Silenced gene: MRPS26
